Minodronic acid_HS-578T
Homo sapiens, Harmonizome dataset Tahoe Therapeutics Tahoe 100M Perturbation Atlas

Minodronic acid perturbation in HS-578T cell line (Tahoe Therapeutics)

Set type: drug perturbation
Association: gene-drug perturbation associations by differential expression of gene following drug perturbation
Measurement: gene expression by RNA-seq

Increased expression (100):
- FN1 (fibronectin 1)
- COL6A3 (collagen type VI alpha 3 chain)
- SERPINE1 (serpin family E member 1)
- PABPC1 (poly(A) binding protein cytoplasmic 1)
- STC1 (stanniocalcin 1)
- CXCL8 (C-X-C motif chemokine ligand 8)
- CD44 (CD44 molecule (IN blood group))
- LOXL2 (lysyl oxidase like 2)
- IGFBP3 (insulin like growth factor binding protein 3)
- ITGA2 (integrin subunit alpha 2)
- SPARC (secreted protein acidic and cysteine rich)
- COL1A2 (collagen type I alpha 2 chain)
- MT2A (metallothionein 2A)
- PLEC (plectin)
- HSPA5 (heat shock protein family A (Hsp70) member 5)
- TM4SF1 (transmembrane 4 L six family member 1)
- ERRFI1 (ERBB receptor feedback inhibitor 1)
- VIM (vimentin)
- GAPDH (glyceraldehyde-3-phosphate dehydrogenase)
- WWTR1 (WW domain containing transcription regulator 1)
- INHBA (inhibin subunit beta A)
- HMGA2 (high mobility group AT-hook 2)
- CLIC4 (CLIC family member 4)
- VEGFA (vascular endothelial growth factor A)
- TPM4 (tropomyosin 4)
- EEF2 (eukaryotic translation elongation factor 2)
- YWHAZ (tyrosine 3-monooxygenase/tryptophan 5-monooxygenase activation protein zeta)
- ASPH (aspartate beta-hydroxylase)
- POSTN (periostin)
- PHLDA1 (pleckstrin homology like domain family A member 1)
- TMSB4X (thymosin beta 4 X-linked)
- ZBTB38 (zinc finger and BTB domain containing 38)
- PLOD2 (procollagen-lysine,2-oxoglutarate 5-dioxygenase 2)
- IGFBP7 (insulin like growth factor binding protein 7)
- MAP4K4 (mitogen-activated protein kinase kinase kinase kinase 4)
- APP (amyloid beta precursor protein)
- HSP90AB1 (heat shock protein 90 alpha family class B member 1)
- TFPI (tissue factor pathway inhibitor)
- UBC (ubiquitin C)
- LAMC1 (laminin subunit gamma 1)
- EXT1 (exostosin glycosyltransferase 1)
- ECE1 (endothelin converting enzyme 1)
- ITGB1 (integrin subunit beta 1)
- FBN1 (fibrillin 1)
- COL3A1 (collagen type III alpha 1 chain)
- MT1X (metallothionein 1X)
- CTSB (cathepsin B)
- LDHA (lactate dehydrogenase A)
- EIF1 (eukaryotic translation initiation factor 1)
- CALU (calumenin)
- ST3GAL1 (ST3 beta-galactoside alpha-2,3-sialyltransferase 1)
- CALR (calreticulin)
- IL6 (interleukin 6)
- FTH1 (ferritin heavy chain 1)
- CLMP (CXADR like cell adhesion molecule)
- OSMR (oncostatin M receptor)
- GLIS3 (GLIS family zinc finger 3)
- ARRDC3 (arrestin domain containing 3)
- ANTXR2 (ANTXR cell adhesion molecule 2)
- NRP1 (neuropilin 1)
- PARP14 (poly(ADP-ribose) polymerase family member 14)
- MTSS1 (MTSS I-BAR domain containing 1)
- NAV1 (neuron navigator 1)
- KPNB1 (karyopherin subunit beta 1)
- P4HA2 (prolyl 4-hydroxylase subunit alpha 2)
- SQLE (squalene epoxidase)
- AHNAK (AHNAK nucleoprotein)
- SIPA1L3 (signal induced proliferation associated 1 like 3)
- IL6ST (interleukin 6 cytokine family signal transducer)
- RFX8 (regulatory factor X8)
- MARCKS (myristoylated alanine rich protein kinase C substrate)
- STAT1 (signal transducer and activator of transcription 1)
- LMAN1 (lectin, mannose binding 1)
- PDIA3 (protein disulfide isomerase family A member 3)
- TOP2A (DNA topoisomerase II alpha)
- MAP1B (microtubule associated protein 1B)
- GFPT2 (glutamine--fructose-6-phosphate transaminase 2)
- EDIL3 (EGF like and discoidin domains 3)
- SFTPA2 (surfactant protein A2)
- ADAM12 (ADAM metallopeptidase domain 12)
- ITGA5 (integrin subunit alpha 5)
- DUSP6 (dual specificity phosphatase 6)
- NFKBIZ (NFKB inhibitor zeta)
- HSPA8 (heat shock protein family A (Hsp70) member 8)
- TUBB (tubulin beta class I)
- CANX (calnexin)
- RND3 (Rho family GTPase 3)
- SMAD3 (SMAD family member 3)
- TAGLN2 (transgelin 2)
- B2M (beta-2-microglobulin)
- HAS2 (hyaluronan synthase 2)
- PRKDC (protein kinase, DNA-activated, catalytic subunit)
- EIF2AK2 (eukaryotic translation initiation factor 2 alpha kinase 2)
- DCBLD2 (discoidin, CUB and LCCL domain containing 2)
- F3 (coagulation factor III, tissue factor)
- DLG1 (discs large MAGUK scaffold protein 1)
- CD59 (CD59 molecule (CD59 blood group))
- LOC112694756 (uncharaterized LOC112694756)
- RAD21 (RAD21 cohesin complex component)
- LIMS1 (LIM zinc finger domain containing 1)

Decreased expression (100):
- NDRG1 (N-myc downstream regulated 1)
- CADM1 (cell adhesion molecule 1)
- SPOCK1 (SPARC (osteonectin), cwcv and kazal like domains proteoglycan 1)
- TIMP3 (TIMP metallopeptidase inhibitor 3)
- TMSB10 (thymosin beta 10)
- KCNMA1 (potassium calcium-activated channel subfamily M alpha 1)
- FNDC3B (fibronectin type III domain containing 3B)
- JARID2 (jumonji and AT-rich interaction domain containing 2)
- TGFBI (transforming growth factor beta induced)
- PDE10A (phosphodiesterase 10A)
- TRIO (trio Rho guanine nucleotide exchange factor)
- COL1A1 (collagen type I alpha 1 chain)
- UBR5 (ubiquitin protein ligase E3 component n-recognin 5)
- RBMS3 (RNA binding motif single stranded interacting protein 3)
- TSC22D2 (TSC22 domain family member 2)
- COL7A1 (collagen type VII alpha 1 chain)
- CDH13 (cadherin 13)
- GBE1 (1,4-alpha-glucan branching enzyme 1)
- EGFR (epidermal growth factor receptor)
- ENO2 (enolase 2)
- CD109 (CD109 molecule)
- RPL37A (ribosomal protein L37a)
- RUNX1 (RUNX family transcription factor 1)
- IARS1 (isoleucyl-tRNA synthetase 1)
- KMT2C (lysine methyltransferase 2C)
- FGFR1 (fibroblast growth factor receptor 1)
- ATXN1 (ataxin 1)
- HNRNPH1 (heterogeneous nuclear ribonucleoprotein H1)
- QKI (QKI, KH domain containing RNA binding)
- RPS3 (ribosomal protein S3)
- COL6A1 (collagen type VI alpha 1 chain)
- ADAMTS6 (ADAM metallopeptidase with thrombospondin type 1 motif 6)
- ASAP1 (ArfGAP with SH3 domain, ankyrin repeat and PH domain 1)
- REV3L (REV3 like, DNA directed polymerase zeta catalytic subunit)
- ABI3BP (ABI family member 3 binding protein)
- PDE4D (phosphodiesterase 4D)
- AFF4 (ALF transcription elongation factor 4)
- WSB1 (WD repeat and SOCS box containing 1)
- RBM39 (RNA binding motif protein 39)
- PRR16 (proline rich 16)
- ROBO1 (roundabout guidance receptor 1)
- HSP90B1 (heat shock protein 90 beta family member 1)
- ANKRD11 (ankyrin repeat domain 11)
- COPA (coat protein complex I subunit alpha)
- ZFPM2 (zinc finger protein, FOG family member 2)
- CALD1 (caldesmon 1)
- TFG (trafficking from ER to golgi regulator)
- PRELID2 (PRELI domain containing 2)
- GLS2 (glutaminase 2)
- GOLGA4 (golgin A4)
- MTDH (metadherin)
- DPYD (dihydropyrimidine dehydrogenase)
- SBF2 (SET binding factor 2)
- COL8A1 (collagen type VIII alpha 1 chain)
- RBFOX2 (RNA binding fox-1 homolog 2)
- CNTN5 (contactin 5)
- COL5A1 (collagen type V alpha 1 chain)
- RAB2A (RAB2A, member RAS oncogene family)
- KDM3A (lysine demethylase 3A)
- KIF13A (kinesin family member 13A)
- RPLP2 (ribosomal protein lateral stalk subunit P2)
- SRSF11 (serine and arginine rich splicing factor 11)
- HSPG2 (heparan sulfate proteoglycan 2)
- CHD1 (chromodomain helicase DNA binding protein 1)
- FNIP1 (folliculin interacting protein 1)
- ITPR1 (inositol 1,4,5-trisphosphate receptor type 1)
- MRPS6 (mitochondrial ribosomal protein S6)
- SLC8A1 (solute carrier family 8 member A1)
- NOTCH2 (notch receptor 2)
- AFF3 (ALF transcription elongation factor 3)
- RPL28 (ribosomal protein L28)
- BBX (BBX high mobility group box domain containing)
- GARS1 (glycyl-tRNA synthetase 1)
- CNOT1 (CCR4-NOT transcription complex subunit 1)
- PFKFB4 (6-phosphofructo-2-kinase/fructose-2,6-biphosphatase 4)
- CDON (cell adhesion associated, oncogene regulated)
- SFPQ (splicing factor proline and glutamine rich)
- RIC1 (RIC1 partner of RAB6A GEF complex)
- TTC3 (tetratricopeptide repeat domain 3)
- UQCRB (ubiquinol-cytochrome c reductase binding protein)
- SLC7A5 (solute carrier family 7 member 5)
- EPHB1 (EPH receptor B1)
- HELZ (helicase with zinc finger)
- ZFAND3 (zinc finger AN1-type containing 3)
- ZNF292 (zinc finger protein 292)
- TENM3 (teneurin transmembrane protein 3)
- PHF21A (PHD finger protein 21A)
- RPS12 (ribosomal protein S12)
- ZCCHC7 (zinc finger CCHC-type containing 7)
- MARCHF6 (membrane associated ring-CH-type finger 6)
- NEDD4L (NEDD4 like E3 ubiquitin protein ligase)
- FMNL2 (formin like 2)
- EPS8 (EGFR pathway substrate 8, signaling adaptor)
- DYRK1A (dual specificity tyrosine phosphorylation regulated kinase 1A)
- DDIT3 (DNA damage inducible transcript 3)
- STC2 (stanniocalcin 2)
- DST (dystonin)
- UGCG (UDP-glucose ceramide glucosyltransferase)
- NBAS (NBAS subunit of NRZ tethering complex)
- LCOR (ligand dependent nuclear receptor corepressor)
